# Niclosamide (olamine)_SW 1088

Organism: Homo sapiens
Source: Harmonizome dataset Tahoe Therapeutics Tahoe 100M Perturbation Atlas
Set type: drug perturbation
Association: gene-drug perturbation associations by differential expression of gene following drug perturbation
Measurement: gene expression by RNA-seq

Niclosamide (olamine) perturbation in SW 1088 cell line (Tahoe Therapeutics)

Increased expression (100):
COL6A3, SOD2, CDH13, FTH1, MYH9, TRIO, CXCL8, JARID2, EGFR, IGFBP3, SEC24D, PLEC, COL5A1, HIVEP2, FNDC3B, AFF4, CD109, GBE1, NEDD4L, VEGFA, ATP13A3, GLS2, DSCAM, CYLD, IL6ST,
ANKHD1, IARS1, ZMIZ1, CADM1, KAZN, GRB10, LIMS1, ANXA5, CRIM1, STC2, SAMD4A, AKT3, MMP12, TIMP3, KMT2C, IL6, FXR1, NAV1, PARD3, ADAM17, ZSWIM6, SEC24A, FNIP1, SPTBN1, FLNA,
MSN, USP34, ROBO1, KMT2A, ERBIN, ATXN1, B4GALT5, ESYT2, PHF21A, SSBP2, COL4A2, CTBP2, COL6A1, HNRNPC, UBA6, PTPRJ, HNRNPA2B1, MYLK, AHNAK, CCNY, C1D, PTPRM, JAK1, SPAG9, COL4A1,
VEGFC, SMG1, HOOK2, NRXN3, YWHAG, RNF145, COPA, PALM2AKAP2, HDAC9, YAP1, TRIP12, COPB1, CCNL1, NBAS, ARID4B, UBR4, KIF1B, PPP1R15A, OGA, NPM1, ACSL3, LAMC1, MKLN1, SETD5, UBE2D3

Decreased expression (100):
- GAPDH (glyceraldehyde-3-phosphate dehydrogenase)
- TMSB10 (thymosin beta 10)
- MT2A (metallothionein 2A)
- PTMA (prothymosin alpha)
- VIM (vimentin)
- FTL (ferritin light chain)
- HLA-B (major histocompatibility complex, class I, B)
- SPARC (secreted protein acidic and cysteine rich)
- STC1 (stanniocalcin 1)
- MT1X (metallothionein 1X)
- CCNI (cyclin I)
- RPL35A (ribosomal protein L35a)
- S100A9 (S100 calcium binding protein A9)
- LGALS1 (galectin 1)
- ANXA2 (annexin A2)
- RPS19 (ribosomal protein S19)
- HSP90B1 (heat shock protein 90 beta family member 1)
- RPS24 (ribosomal protein S24)
- H3-3B (H3.3 histone B)
- RPLP1 (ribosomal protein lateral stalk subunit P1)
- FLOT1 (flotillin 1)
- RPL37A (ribosomal protein L37a)
- RACK1 (receptor for activated C kinase 1)
- S100A6 (S100 calcium binding protein A6)
- GLIS3 (GLIS family zinc finger 3)
- TGFBI (transforming growth factor beta induced)
- CFDP1 (chromatin remodeling protein CFDP1)
- RPS8 (ribosomal protein S8)
- EIF1 (eukaryotic translation initiation factor 1)
- WSB1 (WD repeat and SOCS box containing 1)
- PSMA7 (proteasome 20S subunit alpha 7)
- HSPA5 (heat shock protein family A (Hsp70) member 5)
- RPS5 (ribosomal protein S5)
- SERPINE1 (serpin family E member 1)
- PTN (pleiotrophin)
- BRAF (B-Raf proto-oncogene, serine/threonine kinase)
- ASPH (aspartate beta-hydroxylase)
- RPL15 (ribosomal protein L15)
- GNAS (GNAS complex locus)
- RPL28 (ribosomal protein L28)
- RPL34 (ribosomal protein L34)
- PARP4 (poly(ADP-ribose) polymerase family member 4)
- TM4SF1 (transmembrane 4 L six family member 1)
- RPL5 (ribosomal protein L5)
- MARCKS (myristoylated alanine rich protein kinase C substrate)
- PCM1 (pericentriolar material 1)
- RPS6 (ribosomal protein S6)
- TMEM158 (transmembrane protein 158)
- RPLP2 (ribosomal protein lateral stalk subunit P2)
- NUCKS1 (nuclear casein kinase and cyclin dependent kinase substrate 1)
- PDE10A (phosphodiesterase 10A)
- TIMP1 (TIMP metallopeptidase inhibitor 1)
- RPL32 (ribosomal protein L32)
- RPL38 (ribosomal protein L38)
- VDAC1 (voltage dependent anion channel 1)
- CTNND1 (catenin delta 1)
- FAF2 (Fas associated factor family member 2)
- FNDC3A (fibronectin type III domain containing 3A)
- TPT1 (tumor protein, translationally-controlled 1)
- EGR1 (early growth response 1)
- ACTN4 (actinin alpha 4)
- RRBP1 (ribosome binding protein 1)
- TUBB (tubulin beta class I)
- RPL26 (ribosomal protein L26)
- RPL30 (ribosomal protein L30)
- RPL23 (ribosomal protein L23)
- PFN1 (profilin 1)
- ANLN (anillin, actin binding protein)
- HMGA2 (high mobility group AT-hook 2)
- RPL31 (ribosomal protein L31)
- LDHA (lactate dehydrogenase A)
- HMGB1 (high mobility group box 1)
- POTEF (POTE ankyrin domain family member F)
- PCOLCE (procollagen C-endopeptidase enhancer)
- PLAUR (plasminogen activator, urokinase receptor)
- IGFBP5 (insulin like growth factor binding protein 5)
- RPL12 (ribosomal protein L12)
- ZNF395 (zinc finger protein 395)
- PTPN14 (protein tyrosine phosphatase non-receptor type 14)
- PGK1 (phosphoglycerate kinase 1)
- RPS3 (ribosomal protein S3)
- RPS13 (ribosomal protein S13)
- RPL37 (ribosomal protein L37)
- FMN1 (formin 1)
- IGFBP7 (insulin like growth factor binding protein 7)
- PPFIBP1 (PPFIB scaffold protein 1)
- SNW1 (SNW domain containing 1)
- TRIM9 (tripartite motif containing 9)
- MPHOSPH8 (M-phase phosphoprotein 8)
- WDPCP (WD repeat containing planar cell polarity effector)
- PRSS23 (serine protease 23)
- SERPINE2 (serpin family E member 2)
- HNRNPL (heterogeneous nuclear ribonucleoprotein L)
- SLC4A7 (solute carrier family 4 member 7)
- COXFA4 (cytochrome c oxidase associated subunit FA4)
- COX7A2 (cytochrome c oxidase subunit 7A2)
- RPL8 (ribosomal protein L8)
- TNPO3 (transportin 3)
- TRPS1 (transcriptional repressor GATA binding 1)
- PURA (purine rich element binding protein A)
